Screen: Cell-essential genes in NB4
Species: Homo sapiens
Database: BioGRID ORCS
Description: To identify gene hits at an FDR < 0.05, ORCS estimated FDRs for the CERES Avana dataset using customized gold-standard positive and negative sets of genes. The custom positive set included genes essential in at least 90% of cell lines in both the CERES Avana dataset (PMID:29083409) and the 10 lines included in Bertomeu et al. (PMID:29038160). The custom negative set included genes essential in zero cell lines from one of the two datasets and in <=10% of the other dataset.
Cells: NB4 (Acute Myeloid Leukemia Cell Line)
Setup: Timecourse, 21 Days
Phenotype: cell proliferation
Library: Avana (CRISPRn, knockout, Cas9)
Format: Pool, negative selection
Genes scored: 17670
Analysis: CERES
Hit criterion: Score.2 (FDR) < 0.05
Study: Meyers RM (2017), PMID 29083409

Hits (1622):
POLR2L, AIRIM, SS18L2, RUVBL1, RAN, YRDC, RPL12, PSMB3, MASTL, BUB3, PSMB6, FARSB, CDC123, TXNL4A, DBR1, RRM2, KPNB1, RPL11, SPC24, SCAP, RPL4, EEF2, RPL37, POLR2I, GINS2,
TBC1D3C, CDK7, SARS1, PSMD7, MYC, ESPL1, FAU, PAFAH1B1, NIP7, CDCA8, NCBP2, DNM2, PSMA3, ZMAT2, MMS22L, DUT, SF3A2, WDR82, VPS25, SNRNP200, DPAGT1, SF3B4, RPL32, UTP15, PDRG1,
CCT3, CDC20, POLR2J, POLR3K, SEPHS2, YARS2, SNRPD2, KIF11, CLTC, PSMB4, PLK1, EIF2S1, CDAN1, LONP1, EMC3, DDX49, PCNA, CHAF1B, CDC27, RPL23, RPS13, NELFB, RPS20, TRMT112, PRPF8,
RPS11, ALG2, MED11, AFG2B, SNRPB, BUD31, POLR3A, UTP4, CDC16, ANKLE2, RACK1, RUVBL2, PRPF19, GEMIN5, NOC3L, RPL8, SNAPC1, EIF3E, SRSF2, PRPF38A, MED30, MAK16, SFPQ, CLNS1A, ADSL,
ETF1, PSMA6, SNAPC5, RRM1, SF3A1, GUK1, ANAPC11, SAP30BP, CPSF4, ATP6V1F, RPP21, POLR1C, RNPC3, SOD1, POP5, DNAJC9, RPL27, CHMP2A, WEE1, SUPT6H, TUBB, HEATR1, SMC2, PPWD1, RFC2,
WDR43, POLR2A, SCD, PSMA7, RNGTT, WBP11, PRELID1, TSR1, SNRPD1, DHX8, EIF4A1, CIAO3, PELP1, LTO1, SUPT5H, RPAIN, ATP6V1G1, ATP6V1B2, RPS9, CDK1, CDC5L, MTBP, PHF5A, PSMD4, RPS29,
CDC45, RBM22, TOP2A, SMC4, NCAPG, ELP1, PSMA1, DNAJC17, ZPR1, LSM2, RPS16, MCM5, FBL, INTS3, GINS1, WDR77, SDE2, RPL10A, NEDD1, TPX2, CPSF1, RAD9A, TAF6, ATP1A1, TBC1D3H,
POLR2E, MYBBP1A, H3C15, ATP6V0C, EXOSC8, CDK9, RPL9, COPA, NFS1, NUDT21, DDB1, CHEK1, DHX33, TFRC, PCBP1, MARS2, RPLP0, SPC25, ACTR2, DAD1, RRS1, PUF60, CCT4, PCBP2, MED8,
ACTR1A, LSM7, NMT1, OSGEP, UBE2M, NUP43, POLE2, URB1, TPI1, TXN, GPN2, SF3B5, TIMM10, TAMM41, COPS6, UBA2, POLR3H, SNRPF, RPLP2, RFC3, RPL38, DTYMK, XRN2, DDX56, DONSON,
TRAPPC1, METTL1, POLD3, BIRC5, CDC23, INTS11, LUC7L3, RPA1, PRPF38B, RABGGTA, TIMELESS, SNRPE, PSMC5, CENPW, COPB1, SREBF1, KARS1, TBCB, EIF3D, AARS1, IMP3, RPL7A, RMP64, HDAC3, EXOSC4,
POLR2C, MVK, ATP6V1A, DHX37, WDR5, EIF6, RPL19, SNRPA1, PRMT5, PMF1, ARL2, TONSL, SNRNP25, ATP6V0B, RPS14, POLR2D, UBE2D3, DHPS, PSMD14, RPL24, CHMP6, NSF, RPL14, YARS1, RPS8,
SF3B2, RPS19, SBDS, CTCF, U2AF2, BOP1, EIF3A, COPS5, NUS1, RPS25, ZNHIT2, TARS1, EIF3H, USP5, BRIX1, PRPF31, XPO1, ELOB, WDR18, SMU1, RBBP5, UBL5, NDC80, EXOSC6, LRR1,
NCBP1, CACTIN, H2BC11, CFAP298, MIS18A, METTL16, MRTO4, WDR74, TRNT1, TUBG1, HSPE1, GMPS, CENPK, CNOT3, AQR, HAUS1, DCTN6, XRCC6, HAUS5, ZFP36L2, MYB, PPP1R8, HNRNPH1, BUB1B, RBM25,
RPP30, INTS9, ORC6, WNK1, ALG11, CYB5B, KIF23, GSPT1, RPP40, ACTL6A, DCTN5, GEMIN6, PPP4C, SRP14, RSL24D1, CINP, NOL10, PSMD6, RPL7, EIF3I, KIF18A, CCNA2, DDX41, RPL17, PCF11,
BRF2, EMC7, RBBP4, POLD1, AURKB, SNAPC2, PFN1, MED1, UTP20, VMA22, VPS41, CHORDC1, NUP133, SETDB1, CIAO2B, PAM16, PSMA5, AP2M1, TUBGCP2, TCP1, TBCA, RPS27A, RPAP2, URI1, CTPS1,
FOXD4, TRRAP, PDCD2, MCM2, SAP18, RAD21, GPN3, MARS1, PFDN2, PPP6C, IARS2, MNAT1, MRPL21, NMNAT1, PRIM1, WDR7, DYNC1I2, KRAS, CEP43, LYRM4, SRSF7, PSMD3, THOC7, USP36, XAB2,
RPL35, FEN1, POLE, TAF1C, YJU2, SMG1, RRP15, PHB2, EIF5, POLR1A, SNW1, RPN1, SMARCB1, NVL, PMPCB, GARS1, ZEB2, MED6, PSMD1, NUP93, WARS1, PSMB2, SLU7, SEC61A1, MIS18BP1,
CENATAC, PRPF6, DHDDS, KTI12, CHMP4B, SF3A3, ANAPC4, ELP5, TRIAP1, TTC27, PSMA4, EBNA1BP2, HNRNPK, CRCP, CRNKL1, UMPS, PSMD13, CNOT1, EIF3G, INTS7, SYS1, WDR75, NUP85, RPL3, PSMB5,
RPAP1, HSPA5, GTF2B, TINF2, FCF1, GET3, ROMO1, MRPS23, DDX42, TRAPPC4, PWP2, IK, DYNC1H1, DDX47, RPS6, GAPDH, POLR2B, DPH3, RPS24, HNRNPC, GGPS1, EIF3F, CCT2, RAB10, ARMC7,
CDK11A, METTL14, SNAPC3, ARIH1, GTF2A2, PSMG4, EIF3B, PDAP1, ATL2, BRD4, DDX24, QARS1, ECT2, CHERP, MCL1, RPL27A, EPC2, FNTB, EIF1AD, PPP2R1A, NXF1, RPL31, GPX4, SDHB, TARS2,
HARS1, SMARCE1, SF3B1, AFG2A, ANAPC2, DYNLRB1, EIF4A3, DDX54, RPA2, CERS2, THOC3, RBM14, IMP4, NOB1, RPL36, CHMP5, TNPO3, MRPL4, TUBB8, NOP16, RBM8A, PABPN1, PTPN23, ERCC2, CDIPT,
CARS1, MTREX, CKAP5, GPN1, ILF3, RGPD6, SEC13, NAA15, DNAAF10, TOMM20, KATNB1, NOP58, TPR, CAPZB, RPL5, RABIF, RPL15, NOL9, BMS1, AHCTF1, MED9, DHX15, EPRS1, ILF2, RNMT,
TRAPPC3, SON, CSE1L, ELP3, GTPBP4, SAE1, SF3B3, VPS18, HEMK2, CDT1, ATP2A2, RAE1, CTU2, SEPSECS, PRMT1, TRAPPC8, RARS2, COASY, OIP5, CSTF1, MVD, CCNH, SSU72, VIRMA, IARS1,
SRSF3, RPS28, VARS1, RACGAP1, ECD, SBNO1, VCP, SNRPD3, RIOK2, NEDD8, MCM7, UBTF, STN1, UTP23, SSRP1, EMC4, POLR2G, NUP88, SUGP1, CIAO1, RPS3A, HARS2, GRWD1, FDXR, UQCRFS1,
NOP2, UFD1, ACO2, SF1, VPS33A, RPL18, PLK4, AP2S1, GTF2E1, AURKA, TRAPPC5, DTL, MOCS3, SNU13, KIN, SCFD1, CNIH4, CDC7, NPLOC4, SRBD1, UTP3, RPL23A, RPL28, CPSF2, RPL13,
MED19, GOLGA6L1, CHAF1A, RPL26, SRSF11, RPL18A, PSMA2, PFDN6, TP53RK, UFM1, ANAPC15, STRAP, NSMCE3, GINS3, TRPM7, HINFP, PPP1R12A, THAP1, RCC1, PHF12, WASHC3, IPO13, PTPA, SLC7A6OS, CENPN,
CTNNBL1, TEDC2, PKM, PAK1IP1, FMC1-LUC7L2, PFDN1, LETM1, DARS1, 729574, PSMD2, FTSJ3, PTPMT1, PRPF3, MED17, EXOSC10, RPS3, TTI1, MFAP1, BORA, NUP205, UBA3, ZMAT5, COPG1, POLR2K, POLR3B,
ALDOA, MRGBP, UPF2, KRR1, CMTR1, ESF1, PHB1, PSMD12, TERF2, EP400, CYCS, PABPC1, COX7C, WDR1, FDPS, UBE2I, INTS4, EEF1A1, OR4F4, RPA3, MPHOSPH10, YKT6, TAF7, WDHD1, H2AC20,
PPP1R11, CMPK1, CWC22, POLR3D, EIF3M, EIF2B3, TOMM22, TTI2, HSD17B12, COPZ1, GTF3A, MARCHF5, PRC1, USP8, IPO9, UBE2N, FECH, NRF1, EIF3CL, TOE1, UROD, FXN, GNL2, SASS6, LSM8,
PPIH, HYOU1, SNIP1, PDCD11, SNAP23, TANGO6, TTF2, PSMC3, TAF5, NUF2, RRN3, SMC3, STRIP1, MRPL43, MED22, NOTCH2NLA, EXOSC3, NUTF2, VPS28, INTS5, SHQ1, EXOSC2, ACTR10, TUT1, DPH5,
RRP12, DNLZ, NMD3, MAD2L2, NSA2, DCTN2, LSM12, YTHDF2, HSPA9, TMED7, ALG1, U2SURP, POLR1H, EXOSC5, DDX55, TRA2B, ZBTB35, RFT1, NOC4L, EIF2B2, MED18, POTEG, PYROXD1, NLE1, GTF3C1,
MMS19, SPCS3, DIS3, POLR3F, CFAP410, DHFR, RPS12, RIOK1, ARGLU1, NSMCE1, RPS2, TRNAU1AP, NAA50, DR1, SGF29, SH3GL1, PSMG3, ZNF492, IFITM3, TRIM28, PI4KB, TRAIP, ZNF830, CIAPIN1, BYSL,
SNRNP27, NFYC, CFLAR, MRPL55, SRSF10, COPB2, EIF4E, GNB1L, DPH6, ESS2, ADAT2, YTHDC1, SYF2, SPOUT1, LRP8, TBCD, NIFK, SNRNP35, SMG5, NDE1, ABHD11, SOD2, MCMBP, WDR12, CENPA,
RBM17, EXOSC7, DYNLL1, MRPS24, IFITM2, ALG14, PAICS, MDN1, MCM3AP, TOP3A, NOP9, EMC1, ZMYND8, DDX10, OR7A10, SNF8, SRSF1, TUBGCP5, LSM3, WDR55, NUBP1, PPA1, PSMC6, TBCC, CDC73,
POLR1F, CDC42, RTCB, ZBTB11, LPCAT3, SLC39A7, SNRPG, POLR1E, SACM1L, NACA, SNRNP70, RPP14, PMPCA, NOL6, BCLAF1, GOLGA8K, WASHC5, NOP10, EMC6, LCMT1, IRS2, GTF3C6, RPS5, RPS15A, UBE2S,
BUD23, IPPK, RPL34, TOMM40, HMGCR, HYPK, FLII, HNRNPU, OR4F21, DOLK, ARHGAP11B, HSPA14, IPO7, PPRC1, RANGAP1, SLC35B1, PPA2, YY1, CUL1, PEDS1-UBE2V1, DOHH, ISCU, RBM19, AMD1, CCNB1,
ZCRB1, NPIPA1, XRN1, SUPT4H1, SYMPK, PGS1, SNRPC, COQ4, MED26, THOC5, HAUS4, SDHD, RHOA, FAM86B1, METTL3, CBFB, GLRX3, SGO1, AP1G1, NUBP2, STEAP3, CA11, NHP2, ZNF559, ISY1,
YEATS4, YME1L1, U2AF1, ZC3H8, GRPEL1, PMVK, POP1, MRPL38, SRFBP1, CHD4, DCLRE1B, TTC4, LRRC37A3, TYMS, GET1, KRI1, PML, ENO1, NFRKB, SPACA4, DHX36, TSLIG3B, MRPS16, HMGCS1, SURF6,
RBM39, MRPS6, NARS1, POLR2F, TUBGCP4, CHCHD4, ELP6, UPF1, PPP1R2, POLR3E, COPE, SMN2, AK6, NAT10, RAB5C, BTG1, CDC6, SDHC, EEF2KMT, STIL, RNPS1, MBTPS1, RFK, CSTF3, NOL8,
CLP1, TMA16, PELO, WDR3, ZNF574, MED23, OTOP1, NRBP1, MRPL57, DMAP1, TAF8, HACD2, MTPAP, RTRAF, MRPL45, ATR, SMC5, ERH, PSMD8, GEMIN4, CENPH, PGD, COX17, ZNF207, THAP11,
URM1, ZNF254, NAE1, UQCRC1, CDCA5, SARS2, DSN1, MRPL10, INTS12, NOL12, SEC61G, CUL2, AARS2, SLC39A9, SENP6, TAF2, BDP1, EARS2, KAT8, GDI2, EIF4G2, HGS, PAXBP1, CYC1, NRDE2,
MYBL2, DDX27, PIK3R4, MRPL27, NBPF15, CSNK2B, PDE4DIP, GPS1, VPS51, TSC2, RTTN, DDX11, HEATR3, THG1L, PPCDC, SHOC2, PCID2, TGS1, ICE1, TWNK, POLR3C, ZNF816-ZNF321P, HNRNPL, NCAPD2, H2BC13,
RBBP8, EEFSEC, NDC1, GFER, ELL, PRPF40A, SDHA, E2F6, MYH9, ACTR6, RFC5, NAA20, PIK3C3, CRLS1, TRAPPC11, CTR9, TSEN54, TPT1, HAUS6, AQP7, RBAK-RBAKDN, MRPL33, MRPS14, LINC03124, NUDT4,
ANKRD49, PSTK, POLG2, RBM28, ST20-MTHFS, GOLGA6L10, SELENOW, UQCRB, POT1, LARS1, MICOS10, PSMC1, PSMD11, H2BC4, GPRIN2, RAD17, CCDC86, FGF10, PLRG1, GINS4, VMA12, HAUS3, PDCD6, FARS2, ELOVL1,
ZNF676, DRAP1, MRPS34, TICRR, PIAS1, ANAPC13, COG3, SP1, OR7A17, THOC1, IPO11, PPAT, NUMA1, SEM1, DDX51, NSL1, TMEM143, DDX21, SUPT16H, GTF3C2, TARDBP, CHMP3, H3C13, RPF1, AAMP,
SPDL1, UTP18, RPL37A, MED16, TEN1, ASPM, ABCF1, MED24, MRPS12, ORC1, FIP1L1, RAB7A, RPN2, EP300, MZF1, ACTR8, CDC37, BRF1, HNRNPM, NOP14, KDSR, STX5, RSL1D1, SART1, PLA2G10,
MCM4, NAPA, RRP1, RPL6, PET117, CPSF3, TSG101, PEX7, CDK13, TEDC1, TTC14, XPR1, ELAC2, SYT15, H2BC6, POLG, GCN1, ANKRD20A2P, TELO2, WDR70, NT5DC2, GTF3C5, MST1, SEC61B, NHLRC2,
RPTOR, HSPE1-MOB4, MRPS22, NELFA, PI4KA, AGAP6, RPS27, H2AZ1, NAA35, LSG1, GBF1, NOLC1, ATP6V1H, SKIC8, SEC16A, RABGGTB, DCTN3, RUMY2, VPS8, PKMYT1, PPAN, AGFG1, GTF3C4, H2AC13, RTF1,
SNAPC4, SPTSSA, PAF1, AKIRIN2, PPP2R3C, CAP1, EMC2, TIMM13, COPS4, UROS, PPIA, RBMXL1, SEC23B, PHAX, GTF2H2C, NOP53, SRP54, NDOR1, RPS15, PWP1, MCM3, ZFP69B, ARPC4, FIS1, PSMC2,
EXOSC1, ZNF217, PPP1R7, PSMB1, BUD13, TMEM258, SNRPB2, CPAMD8, POLD2, WAC, GTF2H1, GMPPB, CEBPA, STRN, SAP130, RPE, GGT1, RPP25L, MED21, EIF1, TBCK, MTOR, TSEN2, PNPT1, ICMT,
PPP1CB, GOLGA6A, BANP, RAF1, FURIN, PNN, NBPF11, EXOC8, USE1, COX11, AHCY, COPS3, GGTLC2, CTDSPL2, MRPL41, POLR2H, MTRNR2L8, BAP1, HERC2, SULT1E1, TXNL4B, ZFC3H1, CARM1, FAM25G, KANSL1,
TIMM23, CYP4F11, NEMF, SRP72, ISG20L2, USP17L5, THUMPD1, DDX52, HSP90B1, GART, JAZF1, FNTA, MIS12, HIRA, UBAP1, INTS1, XRCC5, EEF1B2, RNF20, UTP25, DNAJC8, BPTF, OGDH, INCENP, RAD51,
ELP4, PRELID3B, MCM6, QRSL1, TSLIG1, EEF1G, DHX9, LRPPRC, KANSL2, BRCA2, RRP7A, ICAM1, ZNF407, LDB1, CCDC174, ZNHIT3, INO80, SEH1L, MED4, ANLN, TSC22D2, EXOC3, MRPL12, TSEN34, RXRA,
TFAM, RPRD1B, CCNL1, ATP6V1D, INTS8, ATIC, AP1S1, TRMT5, SKA1, CLSPN, RFC4, COPS8, PRPF18, CTDP1, CNOT9, PPP4R2, TMEM208, IRF2BP2, CMIP, SRSF6, CHMP1A, ADSS2, NUP155, CDK5RAP2, TMED2,
POLR1G, TEX10, RBBP6, CCDC59, UBR5, RHOF, ZRANB2, STON1-GTF2A1L, SPATA31A6, EFTUD2, P3H4, RPS18, CCT8, SACK1E, MRPS21, FCGR1BP, POU5F1B, UBE2J2, AMFR, ATP5MF, RPS23, DNAJA3, C9orf78, DENND4A, UBE2L3,
ADAMTS10, FUT1, PTCD3, SINHCAF, SKA3, NUDC, SRRM1, STK11, KMT2D, COMMD8, SART3, MAU2, MRPS27, SEC63, NBPF3, GRK2, CCAR1, NOP56, ACLY, ISCA2, CFAP20, OR1J1, RAD51D, ZNF442, POP4,
PGAM1, MGAT2, PDCD5, EIF4G1, YJU2B, TGFBRAP1, UNC45A, SLC35A1, DOLPP1, VPS13A, TADA3, H2AC4, UQCRC2, PREX1, C17orf58, LRRC37B, LSM11, TBL3, BANF1, USPL1, MRPL49, NEK1, MECR, KANSL3, DHX40,
HUS1, HAMP, CSDE1, ICAM3, NUP35, YEATS2, LIPT1, BRAF, JMJD6, TAF10, NFYB, IGF1R, PPIL1, C19orf53, ZNG1B, MSL1, NAA25, ATP1B3, STAT5A, WDR4, OR7D4, GSTT2B, KIF14, SLC9B1, TOPBP1,
BCS1L, MRPL39, TRAF2, DAXX, EIF4B, FARSA, ALYREF, VPS13D, CWF19L2, MSTO1, SAMD4B, ELP2, ZFP1, OR5K2, TMEM41A, SFSWAP, MRPL13, NBAS, ZNF506, KAT5, RBM48, GRIN2D, RNASEH2C, NCOA4, SLC5A3,
PPIL4, CHCHD1, CFD, MRPS35, PPP5C, UFL1, GTF2H4, INTS6, PES1, GOSR2, CAB39, FBXO5, COMMD3, MGAT1, SLC1A5, OR2T29, ACTR5, HSPD1, BORCS5, BCAR1, TUBGCP6, TUBGCP3, PAXIP1, RPSA, DHODH,
CYP2A13, PMM2, EIF2B1, GJA3, TSFM, PRRC2A, TIMM44, RPLP1, LCE1C, AP1M1, ARL4D, CPOX, MRPS30, H2AC18, KIDINS220, RNH1, HNRNPCL1, CRX, ZNF253, WDR46, PLGLB2, ZNF382, ATP6V1E1, NPAT, TAF1B,
LARS2, EXOC5, KRTAP5-7, EIF2B4, COA6, KXD1, DICER1, GTF2H2, ZNG1E, WTAP, NUP214, PRKRA, MRPS26, FOXL2, ZNF687, RBSN, PUM1, RPS7, TSPYL5, CEP97, OXSM, AFG3L2, PRORP, MAT2A, CFL1,
MAX, ZSCAN20, OR2T5, EBF3, INS, GNL3, RAB11A, OSTC, CCM2, VPS72, CPNE7, VPS4A, GFI1, POP7, LTV1, ZW10, ZNG1C, VMP1, NR2C2AP, QTRT1, DCTN1, POLQ, FUT2, PICALM, RPS17,
SRF, DDX59, ORC5, AEBP2, MRPS11, SMNDC1, CEBPE, TIMM17A, TAF3, RPAP3, SMARCA4, DIMT1, ZNF763, PRKRIP1, VPS37A, ELOA3BP, LTB4R2, DPH2, ARFRP1, KLC2, EWSR1, GNPNAT1, SRP19, GCSH, DBF4,
CBX1, RPL17-C18orf32, SMG8, PSMF1, ANAPC5, HJURP, ETV6, DHFR2, OR2T3, LIAS, E4F1, PSMC4, KRTAP4-2, NCAPG2, PGLYRP1, MAGOH, AP2A1, NUP153, FDX2, PDS5A, MED29, RHOQ
